# Elf5 C3-T Elf5-Gfp Reporter GSE122180 1

Organism: Mus musculus
Source: Enrichr library RNAseq Automatic GEO Signatures Mouse
Set type: genes differentially expressed between conditions of a GEO RNA-seq study

Up-regulated or higher (250):
1700025G04Rik, 2310030G06Rik, 2610528J11Rik, Abhd11, Abtb2, Acer2, Acot1, Acss1, Adrb1, Aldoc, Ano9, Anxa9, Ap1m2, Apoc1, Apoc2l, Arhgef16, Atp6v1b1, Atp6v1c2, Azgp1, Bambi, Bcl2l1, Bicdl2, Bik, Bnipl, Bspry,
Bzw2, C2cd4d, Ca2, Camsap3, Capn5, Cblc, Cd24a, Cdc50b, Cdca5, Ceacam1, Celsr2, Cgn, Chadl, Cited4, Ckmt1, Clcnka, Cldn3, Cldn4, Cldn7, Cldn8, Clmn, Cnksr1, Cobl, Col11a2, Col9a1,
Col9a2, Cpm, Cracdl, Cracr2b, Crb3, Ctnnd2, Cybrd1, Cyp2b19, Dbi, Dcaf4, Dedd2, Dnaaf8, Dpysl5, Egln3, Ehf, Elapor1, Elf3, Elf5, Ell3, Elmo3, Elovl7, Emid1, Epb41l4b, Epcam, Ephb3,
Epn3, Esrp1, Esrp2, Exo1, Fam181b, Fam187b, Fam234b, Fam89a, Fbxo5, Foxa3, Foxi1, Fstl4, Fut1, Fxyd3, Fzd7, Gal3st1, Gjb1, Gm128, Gm13237, Gpr160, Gpx2, Grb7, Grhl1, Grhl2, Hebp2,
Hhipl2, Hmgb2, Homer2, Hook2, Hpn, Ifnlr1, Ighg2c, Il17re, Ildr1, Irx2, Kank4, Kazald1, Kcnk1, Kif7, Klc3, Klhdc7a, Klk10, Kyat1, Large2, Lcn2, Ldhd, Llgl2, Lmx1b, Lratd2, Lsr,
Ly6g6c, Map7, Mapk13, Marveld2, Marveld3, Mfge8, Miip, Mmp15, Morn3, Myh14, Ngef, Nxf7, Oard1, Ocm, Omp, Mia, Ovol1, Oxct1, Pard6b, Patj, Pgap4, Pgcka1, Pglyrp1, Phldb3, Pick1,
Pkp3, Plbd1, Plekhs1, Plet1, Plxnb3, Pnpla2, Rbp7, Ppm1h, Ppp1r1b, Ppp2r2c, Pradc1, Prkcz, Prom2, Proser2, Prr15l, Prss8, Ptpn18, Rab11fip4, Rab17, Rab25, Rad51ap1, Rasal1, Rassf10, Rassf6, Rbbp8nl,
Rbm47, Ripk4, Rnf39, Rnf43, Rorc, Rph3al, Rps6ka1, Rps6kl1, Rtkn, Samd10, Sapcd2, Sdc4, Sertad4, Sh3yl1, Shf, Shisa2, Shisa7, Shisa8, Slc15a1, Slc15a5, Slc1a1, Slc25a35, Slc5a1, Slc5a8, Slc5a9,
Slitrk2, Snai3, Snorc, Sowahb, Sox10, Sox14, Sox8, Sp7, Spats2l, Spint1, Spint2, Spmip11, Spns2, Sptb, Srebf1, Ssc4d, St14, Stard10, Stk39, Stxbp6, Syne4, Taf1a, Taldo1, Tc2n, Tfap2c,
Ticrr, Tincr, Tjp3, Tmc4, Tmem131l, Tmem184a, Tmem229a, Tmprss13, Tnk1, Tpd52l1, Traf4, Trpv3, Tspan8, Tst, Ttc22, Ttc39a, Ttyh1, Utp14b, Vipr1, Vsig10, Wfdc18, Wfdc3, Wwc1, Zfp7, Zswim5

Down-regulated or lower (250):
Abcc5, Abcc9, Abi3bp, Adam12, Adam19, Adamts2, Adamts4, Adgra2, Adgrd1, Adh7, Adra2a, Aebp1, Agpat4, Agtr2, Akap12, Angptl2, Antxr1, Antxr2, Aoc3, Apod, Aspn, Axin2, B3galnt1, B4galt5, Bdh2,
Bgn, Bmper, Bnc2, C1ra, C1s1, Cacna1c, Cacna1g, Cacng7, Cadm3, Cavin1, Ccdc80, Ccnd2, Cd248, Cd34, Cdh15, Cdh3, Chst15, Cilp, Clec3b, Clip3, Cnrip1, Col12a1, Col14a1, Col15a1, Col1a1,
Col1a2, Col24a1, Col3a1, Col4a1, Col4a2, Col5a1, Col5a2, Col5a3, Col6a1, Col6a2, Coxfa4l2, Cpq, Csrp2, Cxcl12, Cygb, Daam2, Dchs1, Dcn, Dkk3, Dpt, Dpy19l1, Dpysl3, Dse, Dzip1, Ednra,
Efemp1, Emilin2, Eng, Epha3, F2r, Fam171a1, Fam78b, Fap, Fbn1, Fgf10, Fgf18, Fgf2, Fgf23, Fhl1, Filip1l, Fkbp10, Flnc, Fndc1, Fstl1, Galnt16, Gas1, Gas7, Glipr2, Gnb4, Gpr176,
Gpx3, Gpx8, Gstm2, Hexa, Heyl, Hic1, Higd1b, Hmcn2, Hoxc6, Hpse, Htra1, Ifi205, Ifi211, Ifitm1, Igdcc4, Igf1, Igfbp4, Igfbp6, Ikbip, Il1r1, Il34, Il3ra, Irag1, Islr, Itga1,
Itih5, Kcne4, Kcne5, Kcp, Krt5, Lama1, LHFP, Lox, Loxl1, Loxl2, Lpl, Lrp1, Lrp3, Lrrc17, Lrrc32, Lsp1, Ltbp4, Lum, Man2b2, Map3k7cl, Marveld1, Matn2, Medag, Hgf, Mfap2,
Mfap5, Mical2, Mmp19, Mmp2, Mrgprf, Mxra8, Naalad2, Ndn, Nectin3, Nhsl2, Nid1, Nrp1, Numbl, Ogn, Olfml2b, Olfml3, Or51e1, P3h1, P3h3, Papss2, Pcdh19, Pcolce, Pde8a, Pdgfrb, Penk,
Phldb2, Pi16, Pkdcc, Pla2r1, Plat, Podn, Postn, Ppic, Prelp, Prg4, Pkd1, Prnp, Prrx1, Ptgir, Pth1r, Tns1, Rarres2, Rasa3, Rcn3, Rgs5, Rnase4, Rtn4rl2, S1pr3, Sacs, Sdc2,
Sec16b, Sec24d, Sema6d, Septin4, Serpina1b, Serpina3n, Serpinb1a, Serpinf1, Serping1, Sfrp2, Shc2, Slit3, Smoc2, Snai2, Sned1, Sod3, Sparc, Sparcl1, Spon1, Spon2, Srpx, Srpx2, Ssc5d, St3gal2, Susd2,
Svep1, Tbcel, Tgfb1i1, Tgfbr2, Thbd, Thbs2, Thbs3, Thy1, Timp2, Tmem100, Tnc, Tnxb, Tppp3, Trarg1, Trim35, Ttc39c, Ttyh2, Vkorc1, Vtn, Wnt11, Wt1, Zbtb47, Zcchc24, Zeb1, Zeb2

Study: GSE122180
